# CPC006 HT29 24H-mk-2206-10.0

Organism: Homo sapiens
Source: Enrichr library LINCS L1000 Chem Pert
Set type: genes differentially expressed after treatment with a drug or compound
Resource: https://clue.io/

Up-regulated or higher (150):
- ABR (ABR activator of RhoGEF and GTPase)
- ACO2 (aconitase 2)
- ACOX3 (acyl-CoA oxidase 3, pristanoyl)
- ADCY3 (adenylate cyclase 3)
- ADH5 (alcohol dehydrogenase 5 (class III), chi polypeptide)
- AKR1C2 (aldo-keto reductase family 1 member C2)
- AKR1C3 (aldo-keto reductase family 1 member C3)
- ALDH1L1 (aldehyde dehydrogenase 1 family member L1)
- ALDH9A1 (aldehyde dehydrogenase 9 family member A1)
- ALOX5AP (arachidonate 5-lipoxygenase activating protein)
- ANKRA2 (ankyrin repeat family A member 2)
- ANXA2P1 (annexin A2 pseudogene 1)
- AP2S1 (adaptor related protein complex 2 subunit sigma 1)
- AP3S2 (adaptor related protein complex 3 subunit sigma 2)
- APEX1 (apurinic/apyrimidinic endodeoxyribonuclease 1)
- APIP (APAF1 interacting protein)
- APOE (apolipoprotein E)
- ARHGEF3 (Rho guanine nucleotide exchange factor 3)
- ARID4B (AT-rich interaction domain 4B)
- ASRGL1 (asparaginase and isoaspartyl peptidase 1)
- ATAD2 (ATPase family AAA domain containing 2)
- BAX (BCL2 associated X, apoptosis regulator)
- BIRC2 (baculoviral IAP repeat containing 2)
- BTF3P11 (basic transcription factor 3 pseudogene 11)
- BTG4 (BTG anti-proliferation factor 4)
- C2CD5 (C2 calcium dependent domain containing 5)
- C5 (complement C5)
- CACNA1D (calcium voltage-gated channel subunit alpha1 D)
- CACNA1G (calcium voltage-gated channel subunit alpha1 G)
- CALU (calumenin)
- CAPN10 (calpain 10)
- CAPN9 (calpain 9)
- CASP6 (caspase 6)
- CAV2 (caveolin 2)
- CAV3 (caveolin 3)
- CBLL1 (Cbl proto-oncogene like 1)
- CCDC144A (coiled-coil domain containing 144A)
- CCDC6 (coiled-coil domain containing 6)
- CCDC92 (coiled-coil domain containing 92)
- CCL25 (C-C motif chemokine ligand 25)
- CCNA2 (cyclin A2)
- CCR9 (C-C motif chemokine receptor 9)
- CDC14A (cell division cycle 14A)
- CDC20 (cell division cycle 20)
- CDH3 (cadherin 3)
- CDHR1 (cadherin related family member 1)
- CEP76 (centrosomal protein 76)
- CHD5 (chromodomain helicase DNA binding protein 5)
- CHRNG (cholinergic receptor nicotinic gamma subunit)
- CLEC4A (C-type lectin domain family 4 member A)
- COL19A1 (collagen type XIX alpha 1 chain)
- COMMD4 (COMM domain containing 4)
- CORO2B (coronin 2B)
- CORT (cortistatin)
- COTL1 (coactosin like F-actin binding protein 1)
- CPD (carboxypeptidase D)
- CRTC3 (CREB regulated transcription coactivator 3)
- CRY2 (cryptochrome circadian regulator 2)
- CT62 (cancer/testis associated 62)
- CTSB (cathepsin B)
- CYP2W1 (cytochrome P450 family 2 subfamily W member 1)
- DAP (death associated protein)
- DCAF10 (DDB1 and CUL4 associated factor 10)
- DCAF11 (DDB1 and CUL4 associated factor 11)
- DCC (DCC netrin 1 receptor)
- DDX18 (DEAD-box helicase 18)
- DDX4 (DEAD-box helicase 4)
- DNAJC6 (DnaJ heat shock protein family (Hsp40) member C6)
- DNMT3L (DNA methyltransferase 3 like)
- DOCK6 (dedicator of cytokinesis 6)
- DPT (dermatopontin)
- DRD2 (dopamine receptor D2)
- DSG2 (desmoglein 2)
- DUSP22 (dual specificity phosphatase 22)
- EDA (ectodysplasin A)
- EDEM2 (ER degradation enhancing alpha-mannosidase like protein 2)
- EDEM3 (ER degradation enhancing alpha-mannosidase like protein 3)
- EDNRB (endothelin receptor type B)
- ENTREP3 (endosomal transmembrane epsin interactor 3)
- EP300 (EP300 lysine acetyltransferase)
- EPHA3 (EPH receptor A3)
- EPN2 (epsin 2)
- EPS15L1 (epidermal growth factor receptor pathway substrate 15 like 1)
- ERGIC3 (ERGIC and golgi 3)
- ERLIN1 (ER lipid raft associated 1)
- ETV2 (ETS variant transcription factor 2)
- FAM182B (family with sequence similarity 182 member B)
- FAM53C (family with sequence similarity 53 member C)
- FBXO9 (F-box protein 9)
- FDFT1 (farnesyl-diphosphate farnesyltransferase 1)
- FOXI1 (forkhead box I1)
- GCLC (glutamate-cysteine ligase catalytic subunit)
- GDI2 (GDP dissociation inhibitor 2)
- GRIK1 (glutamate ionotropic receptor kainate type subunit 1)
- GRIN2D (glutamate ionotropic receptor NMDA type subunit 2D)
- GRM4 (glutamate metabotropic receptor 4)
- GTSE1 (G2 and S-phase expressed 1)
- H2BC8 (H2B clustered histone 8)
- H3C3 (H3 clustered histone 3)
- HDC (histidine decarboxylase)
- HEG1 (heart development protein with EGF like domains 1)
- HEMK1 (HemK methyltransferase 1, mitochondrial release factors N(5)-glutamine)
- HERC5 (HECT and RLD domain containing E3 ubiquitin protein ligase 5)
- HFE (homeostatic iron regulator)
- HIGD1A (HIG1 hypoxia inducible domain family member 1A)
- HIGD1B (HIG1 hypoxia inducible domain family member 1B)
- HLF (HLF transcription factor, PAR bZIP family member)
- IGF1R (insulin like growth factor 1 receptor)
- JPT2 (Jupiter microtubule associated homolog 2)
- MAIP1 (matrix AAA peptidase interacting protein 1)
- MAPKBP1 (mitogen-activated protein kinase binding protein 1)
- MARK1 (microtubule affinity regulating kinase 1)
- MISP (mitotic spindle positioning)
- MLEC (malectin)
- MNAT1 (MNAT1 component of CDK activating kinase)
- MPC2 (mitochondrial pyruvate carrier 2)
- MPIG6B (megakaryocyte and platelet inhibitory receptor G6b)
- MRPL12 (mitochondrial ribosomal protein L12)
- NAV2 (neuron navigator 2)
- NOTCH1 (notch receptor 1)
- PEX5L (peroxisomal biogenesis factor 5 like)
- PKP3 (plakophilin 3)
- PLS1 (plastin 1)
- POLD4 (DNA polymerase delta 4, accessory subunit)
- POP4 (POP4 ribonuclease P/MRP subunit)
- PPIA (peptidylprolyl isomerase A)
- PRKAG2 (protein kinase AMP-activated non-catalytic subunit gamma 2)
- PROS1 (protein S)
- PTBP2 (polypyrimidine tract binding protein 2)
- PTK2B (protein tyrosine kinase 2 beta)
- RAC2 (Rac family small GTPase 2)
- RAP1GAP (RAP1 GTPase activating protein)
- RASGRP2 (RAS guanyl releasing protein 2)
- RPAIN (RPA interacting protein)
- RPS6KA1 (ribosomal protein S6 kinase A1)
- SDHAF3 (succinate dehydrogenase complex assembly factor 3)
- SLC27A3 (solute carrier family 27 member 3)
- SMC1A (structural maintenance of chromosomes 1A)
- SPACA9 (sperm acrosome associated 9)
- STK10 (serine/threonine kinase 10)
- STX1A (syntaxin 1A)
- SYK (spleen associated tyrosine kinase)
- TAX1BP1 (Tax1 binding protein 1)
- TLCD3A (TLC domain containing 3A)
- TNFRSF11B (TNF receptor superfamily member 11b)
- TOR1AIP1 (torsin 1A interacting protein 1)
- TRAPPC3 (trafficking protein particle complex subunit 3)
- TRIM2 (tripartite motif containing 2)
- VAV3 (vav guanine nucleotide exchange factor 3)
- VWA7 (von Willebrand factor A domain containing 7)

Down-regulated or lower (239):
AAK1, ABHD2, ACOT13, ACTA1, ACTB, ACTR5, ADAM3A, ADAM5, ADCK2, ADCY1, ADGRE3, ADI1, ADRA1A, ADRB2, AEBP1, AGGF1, AHCYL2, ALAD, ALOX12, ALOX12B, ALOX5, AMBRA1, AMD1, AMH, ANKHD1,
ANKLE2, ANKRD12, ANKRD2, ANKRD27, ANKRD36BP2, ANO10, ANXA3, ANXA5, AP4S1, APAF1, APP, APPBP2, ARAP3, ARFIP1, ARHGAP26, ARHGDIB, ARHGEF40, ARIH2, ARL1, ARL2, ARL4C, ARMC8, ARNT, ASB1, ASNS,
ASTN1, ATM, ATN1, ATP5MJ, ATP6V0A1, ATP6V1D, ATP8B4, AURKA, B4GALT4, BACH1, BAD, BBS4, BCAR3, BCKDHB, BCL6, BDH1, BMP1, BTD, BTN3A1, BUB1B, C7, C8orf44, CACNA1I, CALU, CASP10,
CASP7, CCPG1, CD47, CD84, CD86, CDC123, CDC14A, CDC16, CDC42EP3, CDH18, CDKL5, CEACAM21, CENPA, CES3, CETP, CHD9, CHFR, CHKA, CHRNA4, CHRNA5, CHST3, CIAO3, CIC, CIITA, CLDN11,
CLDN9, CLSTN1, CNIH1, CNOT4, COA1, COL4A6, COL5A1, COX5B, CREBZF, CRYAB, CTTN, CYP2C9, DAXX, DBN1, DCAKD, DDOST, DDR1, DEGS1, DENND5A, DHX16, DHX34, DLEC1, DLX4, DNPH1, DOCK9,
DOT1L, DTNA, DUSP3, DYNC1H1, E2F3, EED, EGFR, EIF4EBP1, EIF4ENIF1, EIF4G1, ELF5, ELMO1, ELOVL5, EPHA4, ERI2, ESRRA, FAM215A, FERMT2, FGF18, FGFR2, FIRRM, FLJ11292, FOLH1, FOXG1, FRAT1,
FRAT2, FUBP1, FUT2, FXYD3, GABPB1, GABRA5, GABRG2, GARS1, GAS7, GDF2, GFI1B, GGTLC2, GIP, GK, GMIP, GMPR2, GNAS, GNB3, GNPDA1, GOLGA7, GPATCH3, GPLD1, GPM6A, GPR25, GPX7,
GRIA3, GRK3, GSTA1, GTF2A1, GTPBP4, GUCA2B, GUCY1A2, H2AC6, H2AC8, H2BC5, HAL, HAMP, HAVCR1, HCN2, HMGCS1, HNRNPC, HOXC4, HROB, IFNA2, IKBKE, IL16, IL1B, ITGB4, ITGB5, KHDC4,
KIF14, LAGE3, LPGAT1, LSR, MRM2, MYL9, MYO1F, NCK2, NENF, NPC1, NUP133, OXCT1, PAFAH1B3, PAICS, PIP4K2B, PPP1R13B, PRKACA, PSME2, PTPRC, RALA, RB1, RPN1, RTL10, SACK1E, SLC37A4,
SMC4, STAT5B, TENT5A, TFDP1, TGFBR2, TIMM17B, TOR1A, TRAM2, TXNL4B, WASF3, ZC2HC1C, ZNF821, ZNF83, ZNF862
